tanespimycin-2666
Homo sapiens, Harmonizome dataset CMAP Signatures of Differentially Expressed Genes for Small Molecules

Set type: small molecule perturbation
Association: gene-small molecule associations by differential expression of gene following small molecule perturbation
Measurement: gene expression by microarray

Increased expression (100):
EMILIN2 ACADS STAM2 LILRA2 GABARAPL1 BLZF1 CPM HSPA2 DNMBP ENTPD7 DNAH17 NR4A2 FOXG1 MTSS1 SLC15A2 DRICH1 HERC6 DNAJB4 SLC31A2 CATSPERZ CHORDC1 CASP1 ZER1 HSPA8 PPID
NUDT18 HSPH1 PIR DNAJB1 ABHD3 CACYBP HOXA10 AFF3 IL10RA MS4A2 KIAA0513 SHOX2 MS4A6A SNX13 FCGR2A NINJ2 ZNF451 TMCC1 THBS1 COPE ANXA1 PLEKHM1 HNRNPD FMO5 FAM13A
HIBCH SLC12A7 STS HSP90AA1 FKBP4 CLK1 AHSA1 SERPINH1 CRY2 CRYZ ACSM3 HSPA4L MBOAT7 ST13 HSP90AB1 PRKACB IGL NR4A3 MBNL2 PHACTR1 LZTS3 SNAP23 PRMT2 STIP1 STARD13
SH3TC1 MRTFB BAG3 SPATS2L GTF3C3 ZNF337 DNAJA1 CASP4 FXR1 CREM PDE4DIP ZBTB38 CA5B P4HA2 CCNG2 CTRC ZSCAN26 PDE4B PCBD1 MTUS1 HSPB1 DDAH2 CAP2 MT1F FRMD8

Decreased expression (98):
AEN, APBB1IP, APOC4, ARHGEF3, BATF3, BHLHE41, C5, CCDC86, CCDC88C, CCL27, CD14, CD9, CEL, CHAC1, CHML, CHST10, CHST12, DDN, DENND2D, DSPP, EEF2KMT, EHD4, EPHB6, EXOSC5, FLT3,
FLT4, FOSL1, GEMIN8, GPR22, H2AC14, HEMK2, HMGA2, HPR, IER2, IFT81, INHBE, ITGAX, KIF21B, KLF1, MAP3K20, MAT2A, MBL1P, METTL16, METTL8, MID1IP1, MKS1, MNT, MOCS3, MRM1, MRPS18C,
MXD3, MYC, NAG18, NIP7, NR1D2, NRGN, NT5M, NTSR1, NXT1, OCLN, ODF2, OR7E156P, P2RX5, PDE6C, PKD1L1-AS1, PKD2L2, POLR1G, PRDM13, RAB3IL1, REXO4, RFXAP, RGS16, RPP25, RRP9, RSAD1,
SLC12A2, SLC1A5, SLC29A2, SLC39A4, SLCO4A1, SPATA1, SPATA2L, SRD5A3, STC2, STRA13, TERT, TFAP4, TIGD6, TMEM120B, TMEM212, TMEM268, TNF, TRIB3, TWNK, USP36, VEGFB, ZBED1, ZCWPW1
